Obatoclax
Homo sapiens, Enrichr library Proteomics Drug Atlas 2023

Set type: proteins whose abundance changes after treatment with a compound
Resource: https://www.nature.com/articles/s41587-022-01539-0

Up-regulated or higher (149):
ABHD2, ABTB2, ACSS2, ADGRG1, AGPAT4, AHNAK2, ALDOC, APLP2, APOB, APOE, APP, AREG, ARG2, ATF3, B3GNT3, B4GALT5, C4BPA, CALCOCO2, CDKN1B, CLDN3, CLDND1, CLSTN1, CLU, CPA4, CRIM1,
CST6, CYP51A1, DDR1, DHCR7, EIF2AK3, ELF3, ELOVL6, EREG, ERG28, F5, FAT1, FAT3, FDFT1, FDPS, FGF19, FGFBP1, FGFR4, FHIT, GAS6, GDF15, GEM, GINM1, GJB3, GJC1, GRB7,
GRN, HERPUD1, HGFAC, HMGCR, HMGCS1, HMOX1, HS3ST1, HSD17B7, IDI1, IFNAR1, IFNGR1, IGFBP6, IL10RB, IL6ST, ITM2B, ITM2C, JAG1, JUN, L1CAM, LAMA3, LAMB3, LAMC2, LAPTM4A, LDLR, LOXL2,
LPIN1, LRP10, LRP8, LTBP3, LTBR, MAP1LC3B2, METRNL, MFGE8, MMP14, MSLN, MSMO1, MVD, MVK, NBR1, NCOA4, NDFIP1, NDFIP2, NPDC1, NRP1, NT5E, OAF, OSMR, PAH, PCDH1, PCMTD1,
PCSK9, PDCD4, PLAU, PLAUR, PLEKHB2, PRSS8, PSAP, PTPRS, RABAC1, RGN, RNASE4, RNF149, S100A14, SC5D, SCD, SDC4, SEC24D, SEMA4B, SERINC1, SERINC3, SERPINB8, SERPINE1, SERPINE2, SGMS2, SLC20A1,
SLC38A2, SLFN5, SPINT2, SQLE, SQSTM1, TAX1BP1, TFPI, TIMP1, TIMP2, TMEM185B, TMEM200A, TMEM248, TMEM59, TMUB1, TNFRSF10B, TNFRSF10D, TNFRSF12A, TNFRSF1A, TNFSF9, TPBG, UGCG, UNC5B, VCAN, WIPI1

Down-regulated or lower (148):
ADPRH, AEN, AMD1, ANLN, ARHGAP11A, AURKA, AURKB, B3GLCT, BRIP1, BUB1, BUB1B, CALU, CASP2, CCDC138, CCN3, CCNA1, CCNA2, CCNB1, CCNB2, CCNE2, CCNF, CDC20, CDC25B, CDC6, CDC7,
CDCA2, CDCA5, CDCA7, CDCA7L, CDCA8, CDKN3, CENPF, CENPM, CFAP57, CHEK1, CHRNA5, CKAP2, CLSPN, COA5, COLGALT1, CPVL, CRELD2, CTSC, CTSH, CTSZ, CYP1A1, DDX11, DEPDC1, DEPDC1B, DEPDC7,
DLGAP5, DNA2, DONSON, DPP7, DSCAM, DTL, E2F7, EGR1, ESCO2, EXO1, FAM111B, FBXO5, FKBP10, FOXM1, FOXRED2, FUCA1, FUCA2, GGH, GMNN, GTSE1, HELLS, HMMR, IL17RB, INCENP, JPT1,
KIF11, KIF18A, KIF18B, KIF20A, KIF20B, KIF22, KLHL21, LRR1, LZTS1, MCM10, MCPH1, MELK, MINPP1, MTFR2, MYBL2, MYDGF, NAAA, NAGA, NENF, NTHL1, NUSAP1, OBI1, ODC1, OGG1, ORC6,
P4HTM, PCLAF, PIMREG, PLIN2, PLK1, PLOD3, POFUT1, POGLUT3, PPRC1, PRELID1, PRR11, PTTG1, RAD51, RAD51AP1, RAD54B, RBBP8, RND3, RRM2, SACK1D, SAPCD2, SASS6, SCARA3, SDF4, SELENOF, SGCB,
SGO2, SKP2, SLBP, SLC25A39, SPDL1, SUMF2, SYDE1, TACC3, TK1, TOP2A, TPX2, TTK, TYMS, UBE2C, UBE2S, UBE2T, USP37, VWA1, WDR76, ZNF142, ZNF296, ZNF367, ZWINT
